Gene list: PC12 Htt-Q74 Vs PC12 Htt-Q23 Upon 36 H Of Induction PMID28499347
Species: Mus musculus
Database: Enrichr library HDSigDB Mouse 2021
Study: PMID:28499347
Set type: gene signatures collected for Huntington's disease research
Resource: https://www.hdinhd.org/

Genes (40):
- A4galt (alpha 1,4-galactosyltransferase)
- Asphd2 (aspartate beta-hydroxylase domain containing 2)
- Bdh1 (3-hydroxybutyrate dehydrogenase, type 1)
- Bmp2 (bone morphogenetic protein 2)
- Btg2 (BTG anti-proliferation factor 2)
- Cfap53 (cilia and flagella associated protein 53)
- Crym (crystallin, mu)
- Daglb (diacylglycerol lipase, beta)
- Dapk2 (death-associated protein kinase 2)
- Dgkh (diacylglycerol kinase, eta)
- Fgl2 (fibrinogen-like protein 2)
- Fos (Fos proto-oncogene, AP-1 transcription factor subunit)
- Gadd45b (growth arrest and DNA-damage-inducible 45 beta)
- Gch1 (GTP cyclohydrolase 1)
- Gjb5 (gap junction protein, beta 5)
- Hes1 (hes family bHLH transcription factor 1)
- Hmgcs2 (3-hydroxy-3-methylglutaryl-Coenzyme A synthase 2)
- Id1 (inhibitor of DNA binding 1, HLH protein)
- Kif26a (kinesin family member 26A)
- Kif26b (kinesin family member 26B)
- Krt18 (keratin 18)
- Lgals3 (lectin, galactose binding, soluble 3)
- Mcub (mitochondrial calcium uniporter dominant negative beta subunit)
- Mycn (Mycn proto-oncogene, bHLH transcription factor)
- Orm1 (orosomucoid 1)
- Pex5l (peroxisomal biogenesis factor 5-like)
- Pi16 (peptidase inhibitor 16)
- Plcd3 (phospholipase C, delta 3)
- Plk3 (polo like kinase 3)
- Pnoc (prepronociceptin)
- Rbp4 (retinol binding protein 4, plasma)
- Serpine1 (serine (or cysteine) peptidase inhibitor, clade E, member 1)
- Spag1 (sperm associated antigen 1)
- Sparc (secreted acidic cysteine rich glycoprotein)
- Ston2 (stonin 2)
- Tesc (tescalcin)
- Tm4sf1 (transmembrane 4 superfamily member 1)
- Tm4sf4 (transmembrane 4 superfamily member 4)
- Tmem51 (transmembrane protein 51)
- Tnfaip8l2 (tumor necrosis factor, alpha-induced protein 8-like 2)
